Set: ADRA2C knockdown 96h HCC515
Species: Homo sapiens
Database: Enrichr library L1000 Kinase and GPCR Perturbations
Set type: genes differentially expressed after knockdown, knockout, mutation or overexpression of the named gene
Resource: https://clue.io/

Up-regulated or higher (300):
IL12RB1, FBXW10B, ADRA1A, CRX, DLGAP2, SGCD, PIWIL1, SEMA6C, KSR1, SLITRK2, ZNF287, CYP2A13, GABRR2, HUNK, LOC441204, ANKMY1, PAX3, NEU2, MYO5A, NDUFAF7, CD244, ERC2-IT1, LLPH, YEATS4, ALX3,
ATP8B4, XCR1, SENP7, PPIAL4A, PHLPP2, WSCD2, CPLX2, NUDT13, PKD2L2, RNF123, TAFAZZIN, SLC18A3, KLHL1, KCNC2, SPIDR, OCLM, MAST2, KCNIP2, GPR85, EDDM3A, BMP3, TIMM8A, GABRG2, CACNA1C, FBXO4,
TEC, CIC, TK2, MYT1L, SPATA31C2, SOCS3, APPL1, SCN8A, RXFP3, CADM4, CHRNB3, GAB1, RGS12, MPL, GPR162, ELP6, ZSWIM1, WNT2B, ADGRB3, POU3F4, VPS13C, RAB40A, FAM3A, CLSTN3, ABCC5,
CPLANE1, SH2B1, PDIA2, ABCC9, PVT1, ROS1, HLA-DRB4, FZD7, LOC729164, AGRP, SMG6, KDM4C, CYP2A7P1, LOC399491, HUS1, AVPR1A, MTNR1B, CSN1S1, CEACAM21, KIF1C, AKAP6, VWA7, CEP162, NOVA2, RASAL2,
ENOX2, PSPN, GPER1, TARS2, GSK3A, PRO2964, PYGO1, HABP4, NCLN, HOXD12, SFRP5, POLG, FCAR, DTNB, ARHGAP44, TMEM238L, TMOD2, SIRT5, DSCR4, KIAA1614, ZBTB14, RS1, GIPR, DVL2, ZNF493,
MAGEB4, CCDC121, DNAJC28, ZKSCAN3, DSCC1, FOXL1, CBLB, SCN2B, PHF14, POU6F1, GRIA1, FAM215A, TULP1, GNAO1, THNSL1, STXBP5L, IL5RA, PDX1, TP53AIP1, TRPC2, PTPRJ, LOC100130331, PRDM11, CRYBB3, OPRD1,
MAPK4, AFF2, CDKAL1, MGAT5, KIF24, SLC6A7, TBC1D29P, FAM120C, LRRK1, MC3R, PTPN21, MMP24, CROCC, EXOC6B, ZNF225, ALX4, RNLS, CRHR1, FSCN2, EMILIN2, MROH9, ZSCAN12, SNTB1, CDX4, GABARAPL3,
AVPR2, CRYGC, ZNF75D, DCLK2, ATP2B3, FUT9, DDX43, SORBS1, MSRA, TRPM8, B4GALT6, CCDC93, SATB1, KRT32, SPDEF, VENTX, ADPGK, POLR1HASP, ZCCHC14, LOC100294145, HAP1, VSX1, HES2, DOC2B, ZNF629,
TMEM143, SCAPER, CHRM3, SCAND2P, PCNX2, DGCR6L, LOC400084, GRIA4, CT62, MYL10, GPR25, GRIK2, RBL1, CYP19A1, H2AC15, FLJ11710, TBX2, SLC22A14, ZNF234, LTB4R2, TRBC2, SLC13A4, SAA3P, LOC100130354, CCDC40,
CDH20, SHANK1, LOC100131510, SENP5, H2BC3, SLC36A1, TLL2, COPS7A, ADGRF1, GIP, GH2, CSNK1E, ARFGEF2, GUCY1A2, ZHX3, SYT12, EXOG, HEXA-AS1, IFNA6, H4C7, AGTR2, NFKBIL1, MYBBP1A, DHX58, SLC24A1,
PLP1, NOL10, ZNF771, UTF1, SSTR5, NIN, MAGIX, FGF12, KISS1, GDF11, ZIC4, ADAM22, LY6G6E, CRYGB, ZPR1P1, CRACDL, HGC6.3, SSTR1, GCNT4, SYNGR3, THAP9, ECE2, SGSM2, MIP, CDADC1,
FAM90A1, EFR3B, LRCH1, LINC02249, FGF3, GNGT1, PCDHA2, TEX41, CCT8L2, TRGV5, CENPQ, PTCH2, H2BC11, ASIC4, KIF3C, NR2E3, SHC3, TRIM48, JPH2, SPTBN1, RPL23AP53, LOC257152, NRXN1, PURG, ZNF614

Down-regulated or lower (300):
AANAT, ACRV1, ACTG1, ADAM29, ADAM5, ADAMTS12, ADCYAP1R1, ADRB3, AKIRIN2-AS1, AKT2, ALDOA, ALOXE3, AMELY, ANXA11, AOC2, ARF1, ARHGAP28, ARHGEF15, ARID3B, ART4, ASH1L, ATF7IP, ATG13, ATP5PO, ATP6V0A1,
ATXN8OS, BAIAP2L2, BEAN1, BMP8B, BNIP1, BTG4, BTN2A3P, BTNL2, BTRC, C10orf95, C6orf15, CACFD1, CACNG5, CALCR, CAPN11, CARS1, CASR, CATSPERZ, CBL, CBX2, CCDC33, CCZ1, CDC25A, CDK13, CDK6,
CDKL2, CDKL5, CDSN, CENPO, CETN1, CFL1, CHAT, CHERP, CHRM2, CHRM5, CHRNB4, CIB2, CLDN9, CLN5, CNDP2, CNGB3, CNR2, CNTN2, CNTNAP3B, COL19A1, CPS1-IT1, CRHR2, CSF2, CTNND1, CYLC1,
CYP2U1, DCC, DECR2, DELEC1, DERA, DISC1, DKFZP434C153, DLX2, DLX4, DMC1, DNAJB12, DNM2, DOCK9, DPF2, DRG2, EEF1A1, EEF1G, EIF4EBP2, ELK1, EPCIP, EXOC3, EYA3, FAM224A, FEV, FHL3,
FLJ21369, FNTB, FOXE3, FSHR, FZD9, GDF15, GFRA4, GGA3, GJB4, GJD2, GLI2, GPATCH3, GPR12, GPR137, GPR39, GSTT4, GUCA1B, GUCY1B2, HCRT, HDAC2, HIF1AN, HNRNPUL2, HOXA2, HSDL2, IBTK,
IFNA10, IFNA16, IFNA21, IFNA7, IHH, IL19, IL36RN, ILKAP, IQCE, JPT2, KAT5, KCNQ3, KIR2DS5, KIR3DX1, KLHL25, KPNA1, KPTN, KRT12, KRT36, KRTAP1-3, LCT, LFNG, LILRA5, LOC100129648, LOC100507164,
LOC100507284, LOC441601, LOC51145, LOC57399, LRRC42, LTA, MAP3K9, MAPK8, MAPK8IP1, MC5R, MCM3AP, MED27, MIA2, MKRN3, MRPL20, MS4A5, MSX2, MTNR1A, N4BP2L2-IT2, NEUROG3, NKX3-2, NMT1, NPAP1, NPBWR2, NR6A1,
NSD1, NSD3, NSUN7, NUP214, NUP54, ONECUT1, OR12D2, OTUD7B, PAPOLB, PAQR5, PCBD1, PCDH11Y, PCDHGB6, PIK3R4, PLEKHG3, POU2F2, PPIA, PPP2R5D, PPP5C, PRDM13, PRKN, PRPS1L1, PSMD11, PTH1R, PUS1,
PXN, RAB35, RBM22, RBMY2FP, RDH8, RGSL1, RHOBTB2, RND3, RNF185, RNF5, RPL19, RPL23A, RPL27, RPL3, RPL30, RPL32, RPL37, RPL41, RPL7A, RPL9, RPLP0, RPLP1, RPS10, RPS12, RPS13,
RPS15, RPS16, RPS18, RPS19, RPS20, RPS23, RPS24, RPS27, RPS29, RPS3A, RPS4X, RPS6, RPS6KA6, RRH, RRP1B, RTEL1, SAFB, SART3, SCRN3, SCUBE3, SDHB, SEMA6D, SERPINB8, SFT2D2, SIT1,
SLC22A13, SLC30A5, SLC35E1, SLC5A7, SNX29, SP2, SPATA6L, SPRING1, SQSTM1, SSRP1, SSX3, STMN3, SUZ12, SYNRG, SYT2, TAS2R16, TAS2R4, TATDN2, TCL6, TFEB, TLR6, TMC7, TMEM144, TMEM156, TMEM50A,
TOP3A, TPT1, TRIM62, TRMO, TRPA1, TSC22D2, TSPY1, TTC4, TUBA8, TUBGCP2, U2AF2, UBE2K, UBE2L3, UBQLN3, ULBP1, USP16, WAPL, WNT7A, YY2, ZBTB7B, ZNF143, ZNF208, ZNF410, ZNF471, ZNF592
